Organism: Homo sapiens
Source: Harmonizome dataset LINCS L1000 CMAP Signatures of Differentially Expressed Genes for Small Molecules
Set type: small molecule perturbation
Association: gene-small molecule associations by differential expression of gene following small molecule perturbation
Measurement: gene expression by L1000 assay

Increased expression (50):
- 1060P11.3
- ADAM28 (ADAM metallopeptidase domain 28)
- ALDH1A1 (aldehyde dehydrogenase 1 family member A1)
- ASMTL (acetylserotonin O-methyltransferase like)
- BEX1 (brain expressed X-linked 1)
- CA12 (carbonic anhydrase 12)
- CAPN1 (calpain 1)
- CCDC92 (coiled-coil domain containing 92)
- CD9 (CD9 molecule)
- CES1 (carboxylesterase 1)
- CTSD (cathepsin D)
- DAB2 (DAB adaptor protein 2)
- DHCR24 (24-dehydrocholesterol reductase)
- DMTF1 (cyclin D binding myb like transcription factor 1)
- EFHC1 (EF-hand domain containing 1)
- ENO2 (enolase 2)
- ENPP2 (ectonucleotide pyrophosphatase/phosphodiesterase 2)
- FGFR4 (fibroblast growth factor receptor 4)
- FOSL2 (FOS like 2, AP-1 transcription factor subunit)
- FXYD2 (FXYD domain containing ion transport regulator 2)
- GPNMB (glycoprotein nmb)
- H1-0 (H1.0 linker histone)
- HMOX1 (heme oxygenase 1)
- HNRNPH2 (heterogeneous nuclear ribonucleoprotein H2)
- IFITM3 (interferon induced transmembrane protein 3)
- IVNS1ABP (influenza virus NS1A binding protein)
- KLF6 (KLF transcription factor 6)
- MAPT (microtubule associated protein tau)
- MEIS1 (Meis homeobox 1)
- MUC1 (mucin 1, cell surface associated)
- NEAT1 (nuclear paraspeckle assembly transcript 1)
- OGT (O-linked N-acetylglucosamine (GlcNAc) transferase)
- P4HTM (prolyl 4-hydroxylase, transmembrane)
- PARP2 (poly(ADP-ribose) polymerase 2)
- PDZK1IP1 (PDZK1 interacting protein 1)
- PLXNB1 (plexin B1)
- SCG2 (secretogranin II)
- SCNN1A (sodium channel epithelial 1 subunit alpha)
- SEL1L3 (SEL1L family member 3)
- SELENOP (selenoprotein P)
- SLC38A6 (solute carrier family 38 member 6)
- SLC3A1 (solute carrier family 3 member 1)
- SLC7A11 (solute carrier family 7 member 11)
- SPP1 (secreted phosphoprotein 1)
- TCTA (T cell leukemia translocation altered)
- TM9SF3 (transmembrane 9 superfamily member 3)
- TSPAN8 (tetraspanin 8)
- TTC39A (tetratricopeptide repeat domain 39A)
- VAT1 (vesicle amine transport 1)
- WIPI1 (WD repeat domain, phosphoinositide interacting 1)

Decreased expression (57):
- DPYD (dihydropyrimidine dehydrogenase)
- RAMP1 (receptor activity modifying protein 1)
- ISLR (immunoglobulin superfamily containing leucine rich repeat)
- RPS11 (ribosomal protein S11)
- VCAN (versican)
- TMX4 (thioredoxin related transmembrane protein 4)
- MALL (mal, T cell differentiation protein like)
- ENC1 (ectodermal-neural cortex 1)
- TRIM2 (tripartite motif containing 2)
- CDC42 (cell division cycle 42)
- LMO4 (LIM domain only 4)
- ABLIM1 (actin binding LIM protein 1)
- IGLL1 (immunoglobulin lambda like polypeptide 1)
- PHLDA2 (pleckstrin homology like domain family A member 2)
- PTX3 (pentraxin 3)
- GLIPR1 (GLI pathogenesis related 1)
- SPTBN1 (spectrin beta, non-erythrocytic 1)
- CSGALNACT1 (chondroitin sulfate N-acetylgalactosaminyltransferase 1)
- FGFBP1 (fibroblast growth factor binding protein 1)
- KRT6B (keratin 6B)
- PDGFRA (platelet derived growth factor receptor alpha)
- TESC (tescalcin)
- ORC6 (origin recognition complex subunit 6)
- NT5E (5'-nucleotidase ecto)
- HOPX (HOP homeobox)
- NIBAN1 (niban apoptosis regulator 1)
- NELL2 (neural EGFL like 2)
- CILP (cartilage intermediate layer protein)
- RPL27A (ribosomal protein L27a)
- RGS2 (regulator of G protein signaling 2)
- EFEMP1 (EGF-like fibulin extracellular matrix protein 1)
- TCF7L2 (transcription factor 7 like 2)
- ALDH1A3 (aldehyde dehydrogenase 1 family member A3)
- MYCBP (MYC binding protein)
- NFIB (nuclear factor I B)
- H2BC8 (H2B clustered histone 8)
- MGP (matrix Gla protein)
- IER3 (immediate early response 3)
- MELK (maternal embryonic leucine zipper kinase)
- CDC20 (cell division cycle 20)
- SLC39A14 (solute carrier family 39 member 14)
- DUSP7 (dual specificity phosphatase 7)
- CHIC2 (cysteine rich hydrophobic domain 2)
- GEM (GTP binding protein overexpressed in skeletal muscle)
- EZH2 (enhancer of zeste 2 polycomb repressive complex 2 subunit)
- PDLIM4 (PDZ and LIM domain 4)
- CCND2 (cyclin D2)
- HHEX (hematopoietically expressed homeobox)
- PDLIM1 (PDZ and LIM domain 1)
- SCRG1 (stimulator of chondrogenesis 1)
- PLAT (plasminogen activator, tissue type)
- PROM1 (prominin 1)
- SERPINE2 (serpin family E member 2)
- TM4SF1 (transmembrane 4 L six family member 1)
- GPM6B (glycoprotein M6B)
- SFRP1 (secreted frizzled related protein 1)
- MAGEA3 (MAGE family member A3)

Set: BRD-K26838195_AST1306_HCC515_24_h_1.11_um
